Organism: Mus musculus
Source: Enrichr library RNAseq Automatic GEO Signatures Mouse
Set type: genes differentially expressed between conditions of a GEO RNA-seq study

Up-regulated or higher (250):
Per1, Teddm1a, Dennd2b, Zfp663, Marchf8, Fmo1, Fkbp5, Slc25a30, Steap2, Usp2, Gm15821, Foxred2, Myo1h, Prmt2ip, Kcnk5, E2f8, Pkp1, Bcar3, Ctla2b, Gm12577, Adrb2, Ldaf1, GM10491, Gm13921, Tns1,
Hmga2, Sphk1, Tekt5, Gm16318, Prkar2b, Anxa4, Rin2, Mgp, Pdgfra, Rgs2, Nfkbia, Wee1, Card14, Art1, Errfi1, Cebpd, Cp, Slc12a7, Mertk, Kank1, Gvin-ps2, Usp54, Dcun1d3, Vdr, Ap2a2,
Ldhd, Pdk4, Card19, Rab3il1, Igsf3, Net1, Gas6, Rnf122, Gm42957, Adgrg2, Il6ra, Ankrd9, Strip2, Adarb1, Layn, Slc39a14, Itga5, Col4a1, Foxo3, Esyt2, Tmem45a, Orm3, Bcl2l1, Tent5b, B4galt1,
Dut, Ehd3, Cavin1, Plod2, Sytl1, Ly6a, Dkk1, Acsm3, Fstl3, Pgpep1, Serpina3n, Pi15, Ston1, Etfbkmt, Cav1, Trim15, Aff1, Pik3r1, Ccn2, Casp12, Vcan, Arl4d, Gm15824, Ace, Adam9,
Abhd2, Slc35f5, Snx1, Sik1, Syk, Tbx18, BC024139, Psg26, Cyp2j6, Gpr17, Teddm2, Dok1, Aldh3a2, Btbd18, Ccnd3, Boc, Tprn, Col11a1, Samhd1, Tes, Col4a2, Ttpal, Ip6k2, Kcnf1, Spsb1,
Vmn2r29, Zfp36l2, Gm28035, Bub1, Sulf2, Loxl3, Lpin2, Gm15429, Map3k8, Gvin-ps4, Cfh, S100a10, Gvin2, Agfg2, Jcad, Vegfd, Mknk2, Gm10778, Itga10, Edn1, Slc10a6, Mt1, Anxa3, B4galt4, Resf1,
Nfkbiz, Nanp, Tm6sf1, Klf15, Fibin, Socs2, E030018B13Rik, Gcnt2, Mindy3, Smlr1, Ampd3, Syt12, Adra1b, Nedd9, Six4, Cdk5rap1, Irf2, Ugt1a1, Gm11281, Csrp2, Pla1a, Muc6, Septin9, Emp2, Elovl2,
Adamts1, Tle3, Gm11800, Rubcnl, Fzd5, Plin4, Cnksr3, Rnf19b, Frmd4a, Six1, Aldh3a1, Plscr2, Slc44a1, Serpine1, Vldlr, Fam117b, Prdm1, Mt2, Sgk1, Tsc22d3, Jade2, Ctla2a, Pdgfc, Ddit4, S1pr3,
Sesn1, Klf9, Fdx1, Lox, Gm10604, Akirin1-ps, Gm37240, Zfp36, Phka2, Crispld2, Sdc4, Masp1, F3, Pttg1ip, Oxr1, Tent5a, Lancl3, Arhgap10, Map3k6, Gm20422, Enox2, Chd7, H2bc24, Mbnl2, Postn,
Gm4724, Lrrc14b, Tnrc6a, Rhoj, C1qtnf1, Arrdc2, Foxp1, Gsn, Ptgs1, Gm9920, Ssh2, Cblb, Crip1, Sorbs3, Habp4, Depp1, Tcim, Astn2, Gm29072, Gm12219, Plekhf1, Dcbld2, Aif1l, Rrm2, Gm17084

Down-regulated or lower (250):
Mrip-ps, Dll1, Abhd6, Gm9726, Tmprss11a, BC100451, Sv2a, AW822252, 4930519G04Rik, Rpl30-ps9, Gm1818, Gm7334, Tent5c, Ctnnbip1, Unc13c, Rsph10b, Entpd2, 4930595D18Rik, Rhox8, Gabbr2, Lyl1, C5ar2, G0s2, Dgkg, Ptgs2,
Rilp, Manbal, Bcl3, Klhl42, Sec14l5, Rnf39, Kif26a, Rgs3, Timp1, Chd5, Ahr, Tbc1d16, Lamtor2, Glis2, Eps8, Cacna1d, Osmr, Eeig2, Gm14305, Plxna1, Lef1, Sh3bgrl3, Ndrg1, Tsc22d2, Ninj1,
Hes1, Bend6, Metrn, BC051142, Brdt, Ripk2, Purg, Ch25h, Klf3, Gm15667, Gm4767, D430019H16Rik, Septin3, Rab39b, Tspoap1, Celsr3, Syngr1, Lrp8, Gm5105, Camta1, Snn, Cdr2l, Sprr2a2, Zbtb4, Foxo6,
Ncan, Zfp493, Pdgfa, Dok4, Ceacam12, Ralgds, Pafah1b3, Nrp1, Map7d1, Cxxc5, Gm14048, Gng7, Gm12481, Pttg1, Pfn2, Pcdh19, Cxcl12, Plaat3, Gm14322, Rin1, Kcnip2, Pea15a, Traf4, Irs1, Nab1,
Ptgfr, Ftl1, Irf1, Nfix, Scn1a, Bcorl1, Gm29013, Gpd2, Dse, Rnd2, H2bc18, Plbd1, Ptprb, Pcdhga8, Rab3b, Gad2, Elmo1, Zfp703, Atp6v0e2, Alkbh6, Dynap, Slc6a1, Rbpms2, Dock10, Litaf,
Fam20a, Tm4sf1, Lrrc61, Cntnap4, Sema7a, Smad6, Hap1, Ndst3, Nemp2, 4930503L19Rik, Prmt2, Pik3r3, IL1F9, Ets2, Stambpl1, Tmem88, Cdon, Kif5a, Slitrk2, Pkdcc, Celf4, Ccn4, Ass1, Camk1g, Cst7,
Borcs5, Wasf1, Erhrt-ps, Zfand2b, Tlnrd1, Cisd3, Kndc1, Sesn3, Top6bl, Rpl32, mt-Co3, Sir2l1, Gper1, Angel1, Ccdc107, Gm20518, Tenm2, Mylip, Slc35b2, Nr3c1, Dctpp1, Efnb3, Cacnb3, Gm6096, Stat6,
Insyn1, Efr3b, Mov10, Unc119, Mex3a, Lonrf2, Cdh7, Nova2, Il7, Grem1, Smad7, Creb3l1, Kcnk2, Dhfr, Gprasp2, Cxadr, Gm9913, Phactr1, Trim67, Uchl4, Mettl27, Dcaf12l2, Hoxc11, Col5a3, Lhfpl2,
Dlc1, Thsd1, Ptx3, Zfp268, Bid, GM17604, Gm12774, Pcdh17, Gm12112, Pam16, Disp3, Camkmt, Rnf227, Ccdc80, Afmid, Fgfr2, Il1rap, Ptms, Mplkipl1, Cenpb, Stxbp1, Prickle2, Vsig10l2, Camk2n1, Syn1,
Srsf12, Socs5, Has2, Ppp1r9b, Phf19, Kif21b, Arx, Tdrkh, Fas, Ptprn, Irf7, Plat, Bmp4, Rpl30-ps2, Tm6sf2, Plcd3, Gm7337, Basp1, Lrrtm2, Gask1b, Slc40a1, Cxcr5, Kcnab2, Phyhipl, Ptgir

Set: Chemical Biology Dissociated Glucocorticoid GSE149453 1
Study: GSE149453
